Organism: Homo sapiens
Source: Enrichr library RummaGEO DrugPerturbations 2025
Set type: genes differentially expressed after treatment with a drug or compound
Resource: https://rummageo.com/

Down-regulated or lower (11):
NCBP2L TAS2R10 KIF18A TMEM178A ATP11A GSTA5 PTTG1 CELA3A TSBP1 TEKT5 CELA3B

Gene list: GSE124177 1 V 0 GONADOTROPINS HUMAN
Study: GSE124177
